Gene set: LJP006 MDAMB231 24H-withaferin-a-3.33
Species: Homo sapiens
Database: Enrichr library LINCS L1000 Chem Pert
Set type: genes differentially expressed after treatment with a drug or compound
Resource: https://clue.io/

Up-regulated or higher (143):
- ABCG2 (ATP binding cassette subfamily G member 2 (JR blood group))
- ACP5 (acid phosphatase 5, tartrate resistant)
- ADAMTS1 (ADAM metallopeptidase with thrombospondin type 1 motif 1)
- ANGPT1 (angiopoietin 1)
- APPBP2 (amyloid beta precursor protein binding protein 2)
- ARFIP2 (ARF interacting protein 2)
- ATF3 (activating transcription factor 3)
- ATF4 (activating transcription factor 4)
- BAMBI (BMP and activin membrane bound inhibitor)
- BTG2 (BTG anti-proliferation factor 2)
- CCNL1 (cyclin L1)
- CCT2 (chaperonin containing TCP1 subunit 2)
- CD36 (CD36 molecule (CD36 blood group))
- CDH1 (cadherin 1)
- CDKN1A (cyclin dependent kinase inhibitor 1A)
- CEMIP2 (cell migration inducing hyaluronidase 2)
- CFD (complement factor D)
- CHRDL1 (chordin like 1)
- CRABP1 (cellular retinoic acid binding protein 1)
- CRISPLD2 (cysteine rich secretory protein LCCL domain containing 2)
- CRYAB (crystallin alpha B)
- CTH (cystathionine gamma-lyase)
- DDIT3 (DNA damage inducible transcript 3)
- DHRS2 (dehydrogenase/reductase 2)
- DNAJB1 (DnaJ heat shock protein family (Hsp40) member B1)
- DNAJB4 (DnaJ heat shock protein family (Hsp40) member B4)
- DUSP14 (dual specificity phosphatase 14)
- DUSP2 (dual specificity phosphatase 2)
- DUSP3 (dual specificity phosphatase 3)
- EFNB2 (ephrin B2)
- EGR1 (early growth response 1)
- EGR3 (early growth response 3)
- EIF2AK3 (eukaryotic translation initiation factor 2 alpha kinase 3)
- EIF5 (eukaryotic translation initiation factor 5)
- ELL2 (elongation factor for RNA polymerase II 2)
- ENPP2 (ectonucleotide pyrophosphatase/phosphodiesterase 2)
- EPCAM (epithelial cell adhesion molecule)
- ETS1 (ETS proto-oncogene 1, transcription factor)
- FHL2 (four and a half LIM domains 2)
- FOLR1 (folate receptor alpha)
- FOS (Fos proto-oncogene, AP-1 transcription factor subunit)
- FOSB (FosB proto-oncogene, AP-1 transcription factor subunit)
- FOSL2 (FOS like 2, AP-1 transcription factor subunit)
- FOXO3 (forkhead box O3)
- FRS2 (fibroblast growth factor receptor substrate 2)
- GABARAPL1 (GABA type A receptor associated protein like 1)
- GADD45A (growth arrest and DNA damage inducible alpha)
- GADD45B (growth arrest and DNA damage inducible beta)
- GATA2 (GATA binding protein 2)
- GEM (GTP binding protein overexpressed in skeletal muscle)
- GLA (galactosidase alpha)
- GLRX (glutaredoxin)
- GNAI1 (G protein subunit alpha i1)
- GNPDA1 (glucosamine-6-phosphate deaminase 1)
- GPNMB (glycoprotein nmb)
- HBEGF (heparin binding EGF like growth factor)
- HERPUD1 (homocysteine inducible ER protein with ubiquitin like domain 1)
- HMGCS1 (3-hydroxy-3-methylglutaryl-CoA synthase 1)
- HMOX1 (heme oxygenase 1)
- HSPA1A (heat shock protein family A (Hsp70) member 1A)
- HSPA6 (heat shock protein family A (Hsp70) member 6)
- HSPA8 (heat shock protein family A (Hsp70) member 8)
- HSPB1 (heat shock protein family B (small) member 1)
- HSPB8 (heat shock protein family B (small) member 8)
- HSPD1 (heat shock protein family D (Hsp60) member 1)
- HSPH1 (heat shock protein family H (Hsp110) member 1)
- IDI1 (isopentenyl-diphosphate delta isomerase 1)
- IER2 (immediate early response 2)
- IFI27 (interferon alpha inducible protein 27)
- IFI30 (IFI30 lysosomal thiol reductase)
- IFRD1 (interferon related developmental regulator 1)
- IL1R2 (interleukin 1 receptor type 2)
- INSIG1 (insulin induced gene 1)
- ISG20 (interferon stimulated exonuclease gene 20)
- JMJD6 (jumonji domain containing 6, arginine demethylase and lysine hydroxylase)
- JUN (Jun proto-oncogene, AP-1 transcription factor subunit)
- JUNB (JunB proto-oncogene, AP-1 transcription factor subunit)
- KDM5A (lysine demethylase 5A)
- KLF2 (KLF transcription factor 2)
- KLF6 (KLF transcription factor 6)
- KLHL24 (kelch like family member 24)
- LDLR (low density lipoprotein receptor)
- LYN (LYN proto-oncogene, Src family tyrosine kinase)
- LYZ (lysozyme)
- MAFF (MAF bZIP transcription factor F)
- MAP1LC3B (microtubule associated protein 1 light chain 3 beta)
- MAPKAPK5 (MAPK activated protein kinase 5)
- MCL1 (MCL1 apoptosis regulator, BCL2 family member)
- MCOLN1 (mucolipin TRP cation channel 1)
- ME1 (malic enzyme 1)
- MIR22HG (MIR22 host gene)
- MLF1 (myeloid leukemia factor 1)
- MMP19 (matrix metallopeptidase 19)
- MSMO1 (methylsterol monooxygenase 1)
- MYC (MYC proto-oncogene, bHLH transcription factor)
- NEAT1 (nuclear paraspeckle assembly transcript 1)
- NEDD4L (NEDD4 like E3 ubiquitin protein ligase)
- NEFL (neurofilament light chain)
- NEU1 (neuraminidase 1)
- NFIL3 (nuclear factor, interleukin 3 regulated)
- NPC1 (NPC intracellular cholesterol transporter 1)
- NR4A1 (nuclear receptor subfamily 4 group A member 1)
- NR4A3 (nuclear receptor subfamily 4 group A member 3)
- PCSK5 (proprotein convertase subtilisin/kexin type 5)
- PGC (progastricsin)
- PGGHG (protein-glucosylgalactosylhydroxylysine glucosidase)
- PMAIP1 (phorbol-12-myristate-13-acetate-induced protein 1)
- PPP1R15A (protein phosphatase 1 regulatory subunit 15A)
- QPRT (quinolinate phosphoribosyltransferase)
- RAD9A (RAD9 checkpoint clamp component A)
- RALA (RAS like proto-oncogene A)
- RGS2 (regulator of G protein signaling 2)
- RHOB (ras homolog family member B)
- RHOQ (ras homolog family member Q)
- RIOK3 (RIO kinase 3)
- RIT1 (Ras like without CAAX 1)
- RNF114 (ring finger protein 114)
- RRAGD (Ras related GTP binding D)
- RYBP (RING1 and YY1 binding protein)
- SAT1 (spermidine/spermine N1-acetyltransferase 1)
- SC5D (sterol-C5-desaturase)
- SERPINF1 (serpin family F member 1)
- SFN (stratifin)
- SFTPA2 (surfactant protein A2)
- SLC2A3 (solute carrier family 2 member 3)
- SPTLC2 (serine palmitoyltransferase long chain base subunit 2)
- STAB1 (stabilin 1)
- STC2 (stanniocalcin 2)
- STX3 (syntaxin 3)
- TEX10 (testis expressed 10)
- TPP1 (tripeptidyl peptidase 1)
- TSC22D2 (TSC22 domain family member 2)
- TSC22D3 (TSC22 domain family member 3)
- TSPYL2 (TSPY like 2)
- TUFT1 (tuftelin 1)
- TYROBP (transmembrane immune signaling adaptor TYROBP)
- WASF3 (WASP family member 3)
- WIF1 (Wnt inhibitory factor 1)
- WSB1 (WD repeat and SOCS box containing 1)
- ZEB2 (zinc finger E-box binding homeobox 2)
- ZFAND5 (zinc finger AN1-type containing 5)
- ZFP36 (ZFP36 zinc finger CCCH-type)
- ZNF331 (zinc finger protein 331)

Down-regulated or lower (78):
CDC20 TPX2 SUV39H1 HMMR CPD PSPH SERPINE2 TRAF5 TCF3 ACSL5 B3GNT1 PODXL MCM4 GINS1 CRIP2 IGFBP7 ALDH3A2 CEP55 CDK1 ERLIN1 PAICS ARHGDIB SHCBP1 LAMB1 DUOX2
CA12 GPI C3 CDC42EP3 NEK2 DNAJA3 MTHFD1 CCND2 TOP2A CCNA2 CCNB2 SLCO1B3 MKI67 PLK1 ABLIM1 OLFM4 OSBPL3 EIF5A EHBP1 STON1 RHOBTB3 MCM3 ID1 RACGAP1 ADD3
KIF20A NNT NRP1 IGFBP4 KHDRBS3 LRIG1 GTSE1 DLGAP5 JADE2 SERPINB3 IGFBP6 MYOF MAD2L1 COL4A6 CDCA3 DAG1 PBX1 PUDP TNS3 PCNA TUBB KIF4A IGFBP5 TUBG1 TRIM14
BUB1 TIMM9 PITX1
